CRCGN016_MCF10A.TP53.M_24H:I02
Homo sapiens, Harmonizome dataset Carcinogenome Chemical Perturbation Carcinogenicity Signatures

methoxychlor 33.66 um perturbation at 24 h in MCF10A.TP53.M (Carcinogenome)

Set type: small molecule perturbation
Association: gene-small molecule perturbation associations by differential expression of gene following small molecule perturbation
Measurement: gene expression by L1000 assay

Increased expression (16):
- ZMIZ1 (zinc finger MIZ-type containing 1)
- PLCB3 (phospholipase C beta 3)
- CCDC92 (coiled-coil domain containing 92)
- PRR7 (proline rich 7, synaptic)
- CASP2 (caspase 2)
- KDM5D (lysine demethylase 5D)
- HSD17B11 (hydroxysteroid 17-beta dehydrogenase 11)
- DDX3Y (DEAD-box helicase 3 Y-linked)
- CADM1 (cell adhesion molecule 1)
- WASF3 (WASP family member 3)
- DENND2D (DENN domain containing 2D)
- MTA2 (metastasis associated 1 family member 2)
- ZNF768 (zinc finger protein 768)
- MDM4 (MDM4 regulator of p53)
- TSR3 (TSR3 ribosome maturation factor)
- TEDC2 (tubulin epsilon and delta complex 2)

Decreased expression (21):
- BAG3 (BAG cochaperone 3)
- MSMO1 (methylsterol monooxygenase 1)
- HMGCS1 (3-hydroxy-3-methylglutaryl-CoA synthase 1)
- SLC5A6 (solute carrier family 5 member 6)
- NUP85 (nucleoporin 85)
- MAPK13 (mitogen-activated protein kinase 13)
- DCK (deoxycytidine kinase)
- CCNB1 (cyclin B1)
- BASP1 (brain abundant membrane attached signal protein 1)
- ITFG1 (integrin alpha FG-GAP repeat containing 1)
- ECH1 (enoyl-CoA hydratase 1)
- INSIG1 (insulin induced gene 1)
- RGS2 (regulator of G protein signaling 2)
- SLC2A6 (solute carrier family 2 member 6)
- SH3D19 (SH3 domain containing 19)
- SMC1A (structural maintenance of chromosomes 1A)
- JPT1 (Jupiter microtubule associated homolog 1)
- ALDOC (aldolase, fructose-bisphosphate C)
- SERF1A (small EDRK-rich factor 1A)
- STXBP1 (syntaxin binding protein 1)
- PUDP (pseudouridine 5'-phosphatase)
